Organism: Homo sapiens
Source: Harmonizome dataset LINCS L1000 CMAP Signatures of Differentially Expressed Genes for Small Molecules
Set type: small molecule perturbation
Association: gene-small molecule associations by differential expression of gene following small molecule perturbation
Measurement: gene expression by L1000 assay

Increased expression (100):
1060P11.3, ASNS, ASPN, ATF3, AZGP1, BCL6, BMP4, BTG1, BTG2, BTG3, CCL4, CD55, CD9, CDC42BPA, CDKN1A, CEBPB, CHAC1, CHN2, CITED2, CLEC11A, COL3A1, COL4A5, CPM, CPS1, CSTA,
CXADR, CXCR4, CYBRD1, DDB2, DDIT4, DNAJB6, EFNA1, EGR1, FABP4, FBP1, FDXR, FOSB, GADD45A, GDF15, GFOD1, GPR37, H1-2, H2AC6, H2BC12, H2BC12L, H2BC21, H2BC5, HES1, HLA-B, HLA-C,
HSD17B6, ICAM1, ID1, IER5, IGFBP2, IGFBP5, IGHM, JUNB, KIAA0753, KRAS, KRT17, LIMCH1, LTF, MAOA, MMP9, NAT1, NELL2, NINJ1, NKG7, NPY1R, NR4A2, NUPR1, PCDH17, PCK2, PDE2A,
PMAIP1, PRG2, PRKAR2B, PRPF40A, PTPRC, RAMP1, RAP1GAP, RGCC, RGS10, RGS2, RSRP1, SERPINF1, SESN1, SLPI, TIMP1, TMEM158, TOB1, TPBG, TRIM2, TRIM22, TRPS1, VEGFA, VTCN1, ZMAT3, ZNF331

Decreased expression (67):
SLC35F2, NRN1, BICC1, PFKP, MAGED1, DAB2, TGM2, PRSS23, BCAR3, ALDH1A1, ADAM12, LAMB1, TUBB, EVL, POLE2, ITGBL1, SRC, TBL1XR1, DAPK1, CDH2, CLIC4, AKAP12, SEPTIN11, MET, AK4,
PAX8, ACOT9, KDELR3, HMGCS1, CSE1L, NME4, RELN, AKR1B1, DMAC2L, HOXC6, MAMLD1, TALDO1, MAP7, LAMC1, DKK1, FABP7, CXCL12, ATP6V0E1, VCAN, ANXA5, CA12, HOXB7, BNIP3, LPAR1, MAPK13,
AMD1, SMS, EPHA3, HOXA10, TGFBR2, FAM30A, TNC, HK1, ITGA6, SPTLC2, QPRT, MARCKS, G3BP1, ADM, NPM1, AKR1C3, LOX

Set: BRD-K03063480_PF-477736_HA1E_24_h_3.33_um
